Organism: Homo sapiens
Source: Harmonizome dataset Tahoe Therapeutics Tahoe 100M Perturbation Atlas
Set type: drug perturbation
Association: gene-drug perturbation associations by differential expression of gene following drug perturbation
Measurement: gene expression by RNA-seq

Increased expression (100):
- AKAP12 (A-kinase anchoring protein 12)
- NDRG1 (N-myc downstream regulated 1)
- AHNAK (AHNAK nucleoprotein)
- ITGA6 (integrin subunit alpha 6)
- ASAP2 (ArfGAP with SH3 domain, ankyrin repeat and PH domain 2)
- OGA (O-GlcNAcase)
- SPTBN1 (spectrin beta, non-erythrocytic 1)
- UACA (uveal autoantigen with coiled-coil domains and ankyrin repeats)
- MMP1 (matrix metallopeptidase 1)
- RICTOR (RPTOR independent companion of MTOR complex 2)
- FLNB (filamin B)
- ETS1 (ETS proto-oncogene 1, transcription factor)
- ASPH (aspartate beta-hydroxylase)
- HSPA8 (heat shock protein family A (Hsp70) member 8)
- TRIO (trio Rho guanine nucleotide exchange factor)
- EEF1A1 (eukaryotic translation elongation factor 1 alpha 1)
- TNFRSF6B (TNF receptor superfamily member 6b)
- CAPRIN2 (caprin family member 2)
- TSC22D2 (TSC22 domain family member 2)
- SLC5A3 (solute carrier family 5 member 3)
- ARHGAP29 (Rho GTPase activating protein 29)
- CDH17 (cadherin 17)
- DSPP (dentin sialophosphoprotein)
- DCBLD2 (discoidin, CUB and LCCL domain containing 2)
- XPO1 (exportin 1)
- ERRFI1 (ERBB receptor feedback inhibitor 1)
- ANLN (anillin, actin binding protein)
- MYH9 (myosin heavy chain 9)
- ESYT2 (extended synaptotagmin 2)
- PSD3 (pleckstrin and Sec7 domain containing 3)
- EFNA5 (ephrin A5)
- NEK7 (NIMA related kinase 7)
- BHLHE40 (basic helix-loop-helix family member e40)
- UBA6 (ubiquitin like modifier activating enzyme 6)
- ARHGAP42 (Rho GTPase activating protein 42)
- PPP1R15A (protein phosphatase 1 regulatory subunit 15A)
- CCNY (cyclin Y)
- PPP2R2A (protein phosphatase 2 regulatory subunit Balpha)
- UBR5 (ubiquitin protein ligase E3 component n-recognin 5)
- ZEB1 (zinc finger E-box binding homeobox 1)
- CDK17 (cyclin dependent kinase 17)
- ARRDC3 (arrestin domain containing 3)
- NPTN (neuroplastin)
- SDC4 (syndecan 4)
- CDC42BPB (CDC42 binding protein kinase beta)
- DPYSL2 (dihydropyrimidinase like 2)
- FAM107B (family with sequence similarity 107 member B)
- KCMF1 (potassium channel modulatory factor 1)
- MYOF (myoferlin)
- ITGA2 (integrin subunit alpha 2)
- NCKAP1 (NCK associated protein 1)
- CORO1C (coronin 1C)
- DOCK5 (dedicator of cytokinesis 5)
- AP3S1 (adaptor related protein complex 3 subunit sigma 1)
- BNIP3L (BCL2 interacting protein 3 like)
- ITGB4 (integrin subunit beta 4)
- NPM1 (nucleophosmin 1)
- SRGAP1 (SLIT-ROBO Rho GTPase activating protein 1)
- PHF21A (PHD finger protein 21A)
- ASAP1 (ArfGAP with SH3 domain, ankyrin repeat and PH domain 1)
- MED13L (mediator complex subunit 13L)
- FAM3C (FAM3 metabolism regulating signaling molecule C)
- RAD21 (RAD21 cohesin complex component)
- PSME4 (proteasome activator subunit 4)
- ANO6 (anoctamin 6)
- CHD1 (chromodomain helicase DNA binding protein 1)
- HMGA2 (high mobility group AT-hook 2)
- SSBP2 (single stranded DNA binding protein 2)
- ATP13A3 (ATPase 13A3)
- CEP170 (centrosomal protein 170)
- ARHGAP21 (Rho GTPase activating protein 21)
- IGF2BP2 (insulin like growth factor 2 mRNA binding protein 2)
- PLEKHA1 (pleckstrin homology domain containing A1)
- CKAP5 (cytoskeleton associated protein 5)
- RPS6KA3 (ribosomal protein S6 kinase A3)
- ZNF292 (zinc finger protein 292)
- MKI67 (marker of proliferation Ki-67)
- MAP3K2 (mitogen-activated protein kinase kinase kinase 2)
- FAR1 (fatty acyl-CoA reductase 1)
- OPTN (optineurin)
- RNF145 (ring finger protein 145)
- YAP1 (Yes1 associated transcriptional regulator)
- CCDC88A (coiled-coil and HOOK domain protein 88A)
- H1-0 (H1.0 linker histone)
- PRAG1 (PEAK1 related, kinase-activating pseudokinase 1)
- IRS2 (insulin receptor substrate 2)
- EIF4B (eukaryotic translation initiation factor 4B)
- NOS1AP (nitric oxide synthase 1 adaptor protein)
- USP47 (ubiquitin specific peptidase 47)
- ANKRD36 (ankyrin repeat domain 36)
- ANKRD28 (ankyrin repeat domain 28)
- RALB (RAS like proto-oncogene B)
- MLLT10 (MLLT10 histone lysine methyltransferase DOT1L cofactor)
- RPL3 (ribosomal protein L3)
- FAM13B (family with sequence similarity 13 member B)
- HNRNPA1 (heterogeneous nuclear ribonucleoprotein A1)
- DYRK1A (dual specificity tyrosine phosphorylation regulated kinase 1A)
- TGFBR2 (transforming growth factor beta receptor 2)
- RPS2 (ribosomal protein S2)
- IL18 (interleukin 18)

Decreased expression (100):
SMURF1, DHRS9, TPT1, LAMB3, F3, TMSB10, FTL, KLK10, RABGEF1, BAIAP2L1, FTH1, SACK1A, ARPC1A, CD55, B2M, MXD1, TPM4, ZSWIM6, TXNRD1, HMGA1, HSP90AA1, RPL35A, SLC35F3, EGR1, TMBIM1,
MCL1, UBE2H, RPL31, RPL37A, CEACAM5, LRRFIP1, RAB7A, RPS8, ARPC2, PTMA, RPS13, PDLIM5, SP100, LMO7, CEACAM6, ACTG1, MAML2, DNAJA1, CLMP, MUC17, RAB1A, BLZF1, RPLP2, CALM2, HERC4,
DDX60L, PLAUR, EIF1, VIM, POLR2A, HDAC9, SEC31A, PGK1, ITGB1, DIAPH1, TAX1BP1, RPLP1, UPP1, RIOK3, IFI6, CAP1, HSP90B1, RPS25, HM13, INPP4B, RPL9, PDE4D, ABTB2, FERMT1, RPS24,
MORF4L2, SKAP2, RPS27A, GBE1, RALY, FUT8, NPSR1, RPS29, RPL23, HSPA5, SRRM2, CHCHD2, ZMYND8, YWHAB, LAMA4, ZHX2, HLA-A, TRIP12, PRSS3, RPS16, LPP, S100A11, RABGAP1L, VCL, ARF4

Set: Pasireotide (acetate)_AsPC-1
Pasireotide (acetate) perturbation in AsPC-1 cell line (Tahoe Therapeutics)
